BRD-K86797399_pracinostat_HCC515_24_h_0.04_um
Homo sapiens, Harmonizome dataset LINCS L1000 CMAP Signatures of Differentially Expressed Genes for Small Molecules

Set type: small molecule perturbation
Association: gene-small molecule associations by differential expression of gene following small molecule perturbation
Measurement: gene expression by L1000 assay

Increased expression (56):
- ADD3 (adducin 3)
- AQP3 (aquaporin 3 (Gill blood group))
- BACE2 (beta-secretase 2)
- BEX4 (brain expressed X-linked 4)
- BMP7 (bone morphogenetic protein 7)
- CCN2 (cellular communication network factor 2)
- CD36 (CD36 molecule (CD36 blood group))
- CLEC2B (C-type lectin domain family 2 member B)
- COL6A1 (collagen type VI alpha 1 chain)
- CXCL13 (C-X-C motif chemokine ligand 13)
- EDNRB (endothelin receptor type B)
- EFHD1 (EF-hand domain family member D1)
- FYB1 (FYN binding protein 1)
- GNAI1 (G protein subunit alpha i1)
- HK1 (hexokinase 1)
- IL7R (interleukin 7 receptor)
- KCTD5 (potassium channel tetramerization domain containing 5)
- LAPTM4B (lysosomal protein transmembrane 4 beta)
- LEPROTL1 (leptin receptor overlapping transcript like 1)
- LPAR6 (lysophosphatidic acid receptor 6)
- MAGEA12 (MAGE family member A12)
- MAGEA3 (MAGE family member A3)
- MARCKSL1 (MARCKS like 1)
- ME1 (malic enzyme 1)
- MMD (monocyte to macrophage differentiation associated)
- MTSS1 (MTSS I-BAR domain containing 1)
- MYBL1 (MYB proto-oncogene like 1)
- NEFL (neurofilament light chain)
- PHLDA1 (pleckstrin homology like domain family A member 1)
- PLIN2 (perilipin 2)
- PLP1 (proteolipid protein 1)
- PLVAP (plasmalemma vesicle associated protein)
- PNP (purine nucleoside phosphorylase)
- PRAF2 (PRA1 domain family member 2)
- PRAME (PRAME nuclear receptor transcriptional regulator)
- PRKACB (protein kinase cAMP-activated catalytic subunit beta)
- PTGS1 (prostaglandin-endoperoxide synthase 1)
- PTN (pleiotrophin)
- RDH11 (retinol dehydrogenase 11)
- RNASE1 (ribonuclease A family member 1, pancreatic)
- RRS1 (regulator of ribosome synthesis 1)
- S100A10 (S100 calcium binding protein A10)
- S100A7 (S100 calcium binding protein A7)
- S100A9 (S100 calcium binding protein A9)
- SERPINB2 (serpin family B member 2)
- SERPINE2 (serpin family E member 2)
- SLC25A46 (solute carrier family 25 member 46)
- SST (somatostatin)
- TCN1 (transcobalamin 1)
- TFF1 (trefoil factor 1)
- TKTL1 (transketolase like 1)
- TSPYL4 (TSPY like 4)
- UGT8 (UDP glycosyltransferase 8)
- VCAN (versican)
- WT1 (WT1 transcription factor)
- XIST (X inactive specific transcript)

Decreased expression (23):
HOPX, ASXL2, KIF14, ADI1, RNH1, NFIB, CTSH, ANXA3, SFTPB, DPT, CRIM1, COL5A2, ALDH1A1, CEACAM1, FGFR2, SFTPA2, CKS1B, ADO, GSAP, CAPN1, JUP, CEACAM6, RELN
